Organism: Homo sapiens
Source: Harmonizome dataset LINCS L1000 CMAP Signatures of Differentially Expressed Genes for Small Molecules
Set type: small molecule perturbation
Association: gene-small molecule associations by differential expression of gene following small molecule perturbation
Measurement: gene expression by L1000 assay

Increased expression (78):
1060P11.3, ACKR3, AIM2, ARHGEF2, ASNS, ATF4, CA2, CBS, CCL19, CEBPG, CFD, CLDN7, CLGN, CSRP1, CTH, CXCL13, CXCL2, DDIT4, ENPP4, ERBB4, ESRP1, F3, FBLN2, FOLH1, GALNT3,
GALNT7, GFPT1, GREM1, HERC6, HSPA9, IARS1, IFI27, IFI44, IFI44L, IFI6, IFIT1, IFRD1, IGFBP3, IGKC, IGKV1-5, IGKV4-1, INHBA, ISG15, KRT14, MFAP5, MICAL2, MME, MOCOS, MT1M, MTHFD2,
NIBAN1, NKX3-1, NR4A2, NRN1, OGT, PCK2, PDGFA, PER2, PHGDH, PSAT1, PYCR1, RSAD2, S100P, SERPINB3, SERPINB4, SNHG32, SQSTM1, STAT1, STC2, STEAP1, STK26, SULF1, TARS1, TMEM47, TSC22D3,
VEGFA, WARS1, XBP1

Decreased expression (45):
- KIF20A (kinesin family member 20A)
- IGFBP2 (insulin like growth factor binding protein 2)
- CKB (creatine kinase B)
- RTN2 (reticulon 2)
- CADM1 (cell adhesion molecule 1)
- NMU (neuromedin U)
- HSPA1A (heat shock protein family A (Hsp70) member 1A)
- ASRGL1 (asparaginase and isoaspartyl peptidase 1)
- PCSK6 (proprotein convertase subtilisin/kexin type 6)
- CA12 (carbonic anhydrase 12)
- ALDOC (aldolase, fructose-bisphosphate C)
- SERPINA1 (serpin family A member 1)
- CTSC (cathepsin C)
- CDC25B (cell division cycle 25B)
- RPS6KA1 (ribosomal protein S6 kinase A1)
- H2BC8 (H2B clustered histone 8)
- HPGD (15-hydroxyprostaglandin dehydrogenase)
- RPL31 (ribosomal protein L31)
- CARHSP1 (calcium regulated heat stable protein 1)
- PRKCA (protein kinase C alpha)
- CCNG1 (cyclin G1)
- GREB1 (growth regulating estrogen receptor binding 1)
- JADE2 (jade family PHD finger 2)
- FLRT3 (fibronectin leucine rich transmembrane protein 3)
- LYZ (lysozyme)
- COL4A2 (collagen type IV alpha 2 chain)
- ADI1 (acireductone dioxygenase 1)
- DLK1 (delta like non-canonical Notch ligand 1)
- S100A10 (S100 calcium binding protein A10)
- WNT5A (Wnt family member 5A)
- AKR7A2 (aldo-keto reductase family 7 member A2)
- TXNDC9 (thioredoxin domain containing 9)
- S100A4 (S100 calcium binding protein A4)
- HSD17B11 (hydroxysteroid 17-beta dehydrogenase 11)
- HSPB1 (heat shock protein family B (small) member 1)
- LAMB1 (laminin subunit beta 1)
- GNAS (GNAS complex locus)
- NID1 (nidogen 1)
- STMN1 (stathmin 1)
- DSTN (destrin, actin depolymerizing factor)
- ALDH1A1 (aldehyde dehydrogenase 1 family member A1)
- BAD (BCL2 associated agonist of cell death)
- COL9A3 (collagen type IX alpha 3 chain)
- CLIC3 (CLIC family member 3)
- SERPINE2 (serpin family E member 2)

Gene list: BRD-K03406345_azacitidine_A375_24_h_3.33_um
